# Perturb_7426_KD_RC3H1/RC3H2_SRP058191

Organism: Homo sapiens
Source: Harmonizome dataset PerturbAtlas Signatures of Differentially Expressed Genes for Gene Perturbations
Set type: gene perturbation
Association: gene-gene perturbation associations by differential expression of gene A following perturbation of gene B
Measurement: gene expression by RNA-seq

KD perturbation targeting RC3H1/RC3H2 in HEK293T cell line (Study accession: SRP058191) (PerturbAtlas)

Increased expression (100):
ZNF185, CEP43, HERPUD1, LRATD2, KCTD12, SOX4, GAS1, CKS2, ID3, POLR1C, MIER1, SLIT2, CLSTN2, HMGA2, NR2F1, TUBA1A, TM2D3, ENTPD7, PCSK1N, BAX, UNC5B, DPCD, CENPA, EFNB2, PTBP2,
WBP4, MAN1A1, LZTFL1, MPHOSPH6, HLA-C, PLXNA4, LRRC4, SOX9, CETN2, TFRC, IFT27, MOK, DYRK1B, ZDHHC12, UBE2Q2, ADAMTS1, UBXN11, FN1, GPX3, SAMTOR, RWDD1, HNRNPAB, ID1, SOCS2, HLA-B,
ENC1, CDKN1A, TMEM165, TLE4, LHFPL4, MAGED2, CCDC117, CD164, TMEM248, RPL22L1, BARX2, ACTB, HEXIM1, ID4, CDKN2B, MAF, EPHB4, CDH20, PIERCE1, KIN, RFX6, FOXP4, WTIP, GPC3, MAGEC2,
FOXG1, PAK4, RYBP, LIMD2, YAP1, SEC61A2, MARCKSL1, KIF5C, CCDC40, LSM2, SDK1, ITGA9, DBNL, FOXD1, MSL3, GRN, UBE2S, MYL6, CPOX, TUBD1, AMD1, PBXIP1, CCNB1, MBIP, SCIN

Decreased expression (100):
SLC16A14, LIMS1, TSC22D3, NDRG1, RC3H2, OGT, MCM6, ADD2, NUP50, ADAM9, RBMS1, ALDH1L2, SLC7A11, ANP32B, JAG2, CADM1, SLC7A5, ASS1, MDK, FADS1, PSAT1, SNX4, GDF7, ANLN, EPDR1,
ZCCHC12, SAT1, MTHFD2, DMKN, FSCN1, SMCHD1, CRKL, KLHL15, ANP32E, FLT4, CEBPG, MCUR1, SMIM13, NUP58, STC2, INSIG1, TONSL, KAT2B, ATAD2, ATXN7L3B, DSTYK, ZNF711, PKN3, MBNL1, NARS1,
KLHL8, CANX, NUP133, RNF169, MYC, EEF1A2, CCND1, ZNF621, HSPA1B, INIP, RRM2, UBA2, NUCKS1, FOXN2, WDFY1, SLC16A1, TDP1, ARF6, TUB, RAD51D, GRID1, IARS1, NHS, SLC6A15, DNM1,
ERFE, ZNF121, MYOM2, SLC3A2, TMPO, RASEF, ANOS1, OGA, YEATS4, ITPR3, EIF1AX, CAPN2, PLEKHG4, AARS1, SLC16A9, H2AC25, SLC38A1, GCK, CKAP2, SLC39A10, EIF2B1, BRI3BP, CD46, GLA, EXO1
